Organism: Homo sapiens
Source: Harmonizome dataset LINCS L1000 CMAP Signatures of Differentially Expressed Genes for Small Molecules
Set type: small molecule perturbation
Association: gene-small molecule associations by differential expression of gene following small molecule perturbation
Measurement: gene expression by L1000 assay

Increased expression (56):
1060P11.3, ADA2, ADGRL4, AREG, ATF3, BMP2, C6orf62, CADM1, CALD1, CASP1, CBS, CD38, CD55, CHI3L1, CPA3, CPE, CXCL9, CXCR4, CYCS, CYTIP, DDIT4, DKK3, EPHA4, FGG, GAGE3,
GBP1, GMFG, H1-2, H2BC21, ID1, IDO1, INHBA, KLF9, LAMP3, LRRC17, MAGEA3, MAGEA6, MAPKAPK5, PTGS2, PTPRC, RGS5, S100A8, SAT1, SCG5, SDC2, SERPINA1, SLC7A11, STC1, SULF1, TCF4,
TFAP2A, TIMP3, TRD, TRPS1, ZIC1, ZNF331

Decreased expression (90):
- ACLY (ATP citrate lyase)
- AKR1C3 (aldo-keto reductase family 1 member C3)
- APEX1 (apurinic/apyrimidinic endodeoxyribonuclease 1)
- AQP3 (aquaporin 3 (Gill blood group))
- ATP1B1 (ATPase Na+/K+ transporting subunit beta 1)
- BAG3 (BAG cochaperone 3)
- BCL6 (BCL6 transcription repressor)
- BUB3 (BUB3 mitotic checkpoint protein)
- CANT1 (calcium activated nucleotidase 1)
- CCNA2 (cyclin A2)
- CCNB1 (cyclin B1)
- CCND1 (cyclin D1)
- CDC25A (cell division cycle 25A)
- CDC42EP4 (CDC42 effector protein 4)
- CEACAM6 (CEA cell adhesion molecule 6)
- CHERP (calcium homeostasis endoplasmic reticulum protein)
- CRYZ (crystallin zeta)
- CYP1B1 (cytochrome P450 family 1 subfamily B member 1)
- DNAJA1 (DnaJ heat shock protein family (Hsp40) member A1)
- DPYSL2 (dihydropyrimidinase like 2)
- DUSP6 (dual specificity phosphatase 6)
- DUSP7 (dual specificity phosphatase 7)
- ENC1 (ectodermal-neural cortex 1)
- FEN1 (flap structure-specific endonuclease 1)
- FEZ2 (fasciculation and elongation protein zeta 2)
- FOSL1 (FOS like 1, AP-1 transcription factor subunit)
- FUT8 (fucosyltransferase 8)
- G3BP1 (G3BP stress granule assembly factor 1)
- GAS1 (growth arrest specific 1)
- GMDS (GDP-mannose 4,6-dehydratase)
- GPD1L (glycerol-3-phosphate dehydrogenase 1 like)
- HOXC6 (homeobox C6)
- HPGD (15-hydroxyprostaglandin dehydrogenase)
- HSPA8 (heat shock protein family A (Hsp70) member 8)
- HSPH1 (heat shock protein family H (Hsp110) member 1)
- IGFBP4 (insulin like growth factor binding protein 4)
- INTS5 (integrator complex subunit 5)
- JADE2 (jade family PHD finger 2)
- JMJD6 (jumonji domain containing 6, arginine demethylase and lysine hydroxylase)
- JPT1 (Jupiter microtubule associated homolog 1)
- KAT6B (lysine acetyltransferase 6B)
- KCTD12 (potassium channel tetramerization domain containing 12)
- KEAP1 (kelch like ECH associated protein 1)
- KIF20A (kinesin family member 20A)
- KPNA2 (karyopherin subunit alpha 2)
- LOXL1 (lysyl oxidase like 1)
- LTBP3 (latent transforming growth factor beta binding protein 3)
- LTF (lactotransferrin)
- MAP1B (microtubule associated protein 1B)
- MCM6 (minichromosome maintenance complex component 6)
- MKI67 (marker of proliferation Ki-67)
- MMP7 (matrix metallopeptidase 7)
- MRPS30 (mitochondrial ribosomal protein S30)
- MSH6 (mutS homolog 6)
- NKX3-1 (NK3 homeobox 1)
- NPY1R (neuropeptide Y receptor Y1)
- NR2F2 (nuclear receptor subfamily 2 group F member 2)
- NUP85 (nucleoporin 85)
- PARP2 (poly(ADP-ribose) polymerase 2)
- PCNA (proliferating cell nuclear antigen)
- PGAM1 (phosphoglycerate mutase 1)
- PIK3C2B (phosphatidylinositol-4-phosphate 3-kinase catalytic subunit type 2 beta)
- PIN1 (peptidylprolyl cis/trans isomerase, NIMA-interacting 1)
- PIP (prolactin induced protein)
- PKM (pyruvate kinase M1/2)
- PRC1 (protein regulator of cytokinesis 1)
- PRKCA (protein kinase C alpha)
- PUF60 (poly(U) binding splicing factor 60)
- RAB8A (RAB8A, member RAS oncogene family)
- RARRES1 (retinoic acid receptor responder 1)
- RBBP4 (RB binding protein 4, chromatin remodeling factor)
- RRM2 (ribonucleotide reductase regulatory subunit M2)
- SFN (stratifin)
- SLC12A2 (solute carrier family 12 member 2)
- SLC20A1 (solute carrier family 20 member 1)
- SMARCA4 (SWI/SNF related BAF chromatin remodeling complex subunit ATPase 4)
- SPDEF (SAM pointed domain containing ETS transcription factor)
- SPTBN1 (spectrin beta, non-erythrocytic 1)
- SUPT16H (SPT16 homolog, facilitates chromatin remodeling subunit)
- TBC1D4 (TBC1 domain family member 4)
- TCERG1 (transcription elongation regulator 1)
- TCN1 (transcobalamin 1)
- TFPI (tissue factor pathway inhibitor)
- TNC (tenascin C)
- TSLIG3A (tRNA splicing ligase complex subunit 3A)
- TSPAN8 (tetraspanin 8)
- TUBB (tubulin beta class I)
- TUBB4B (tubulin beta 4B class IVb)
- ZC3H13 (zinc finger CCCH-type containing 13)
- ZCCHC24 (zinc finger CCHC-type containing 24)

Set: BRD-K79511609_2-chloroadenosine_PC3_24.0_h_10.0_um
